Gene set: AA-12-VW53_0.1uM
Species: Homo sapiens
Database: Harmonizome dataset NIBR DRUG-seq U2OS MoA Box Gene Expression Profiles
Description: Dose=0.1uM, (S)-4-(2,4-Difluoro-5-(pyrimidin-5-yl)phenyl)-4-methyl-5,6-dihydro-4H-1,3-thiazin-2-amine, BACE1 gene inhibitor targeting BACE1 (Novartis, 44251605)
Link: https://pubchem.ncbi.nlm.nih.gov/compound/44251605
Set type: drug perturbation
Association: gene-drug perturbation associations by differential expression of gene following drug perturbation
Measurement: gene expression by RNA-seq

Increased expression (21):
- ELOB (elongin B)
- APRT (adenine phosphoribosyltransferase)
- UBC (ubiquitin C)
- LGALS1 (galectin 1)
- RPL8 (ribosomal protein L8)
- CDC20 (cell division cycle 20)
- RPS27 (ribosomal protein S27)
- C19orf33 (chromosome 19 open reading frame 33)
- RPL36 (ribosomal protein L36)
- NDUFB7 (NADH:ubiquinone oxidoreductase subunit B7)
- RPS15 (ribosomal protein S15)
- RPL35 (ribosomal protein L35)
- HSPB1 (heat shock protein family B (small) member 1)
- UBA52 (ubiquitin A-52 residue ribosomal protein fusion product 1)
- RPS3 (ribosomal protein S3)
- CRYAB (crystallin alpha B)
- S100A9 (S100 calcium binding protein A9)
- TIMP1 (TIMP metallopeptidase inhibitor 1)
- SLC12A5 (solute carrier family 12 member 5)
- PQBP1 (polyglutamine binding protein 1)
- CST3 (cystatin C)
